Expression In Cortex Of 5 Mon R6/2 HD Mice GSE26317
Homo sapiens, Enrichr library HDSigDB Human 2021

Study: GSE26317
Set type: gene signatures collected for Huntington's disease research
Resource: https://www.hdinhd.org/

Genes (648):
SIRAL2, GPX8, GGTLC1, TLNRD1, CCAR1, TUFM, RSAD2, HOXB2, OR10A6, FAM20A, PLXDC1, MAPK4, LGALS8, ONECUT2, CTDSP1, GGT2P, KCNAB3, KASH5, NKAIN4, CYP2D7, STMN2, THRSP, MGLL, PHKG1, PDLIM7,
COPG1, REEP6, LSP1, GUCY2GP, EIF2AK2, ECHDC2, GPR83, PRSS1, ZNF212, USP41P, ACOT7, PRSS2, ERCC3, PRPSAP1, NOPCHAP1, C8orf44-SGK3, TPBG, TNFRSF25, CSNK1D, PYGM, RNF144A, GSTM3, CYP2J2, INPPL1, TRAK2,
MXRA7, BCAN, SLC5A3, MEIS1, RFC3, ARPP21, GRN, WRAP73, MYH3, ETNPPL, SLC16A6, ZNF184, KCNJ16, PDYN, LFNG, DIO2, CHRD, TNFSF13, CLMN, FXYD5, SWT1, ZC3HAV1, SHISA4, ZC3HC1, TRMT2B,
SLC4A4, SLFN12, STARD4, HEXIM1, PAFAH1B3, TNNT1, RPL3L, ABCA7, EFCAB6, ACTA1, FARP1, TIMP4, COX6A2, GFPT2, CUX1, CLCN2, HHATL, JPH4, KCNE5, AK8, MRPS31, MANEAL, WNT8A, SNORC, KIF1B,
JSRP1, DLX2, IRX5, BHLHE40, CR1L, ACOT11, TYRO3, IFITM3, HSP90AB1, URAHP, SLC7A10, DAZAP2, RAB32, DCXR, MEI1, TMCO6, SCART1, PKD2, P3H3, SLC35E3, KLHL40, CLDN10, SLC6A11, TPCN1, FGFRL1,
CABP1, IAH1, GLRA2, GSTM2, ZNF691, SLC35A5, LINGO1, DIO3, TMEM91, CRIP2, CYP2D6, ASPNAT, FBL, CR1, SCUBE1, KISS1, ZBTB7C, CCDC126, TTYH1, IRGM, PLPP3, APOE, PRKCB, RNF213, GDPD5,
HOXD9, NRARP, ACSS1, ARMCX5-GPRASP2, HOXA7, GPR153, RYR1, OBSCN, PSIP1, NXF2B, CAPSL, ACOT2, CYP11A1, KCNN1, MAS1, SFMBT2, FJX1, CXCL14, GLDC, HS3ST3A1, ELFN1, NPY, PRSS3P2, GGTLC2, ANKFY1,
SYNE4, CAMKK2, ALDH6A1, PALLD, DGKA, CBR3, IL11RA, NIF3L1, SHOX2, ACAT2, SOX21, UGT1A8, PRICKLE3, ATF2, APOD, GRIN1, JDP2, PLCD1, CYP4F12, CPLX2, IFT27, PLA2G7, MAU2, IFITM2, ADCY9,
ADGRB1, OAS1, DNAH1, NEU2, UQCC1, SLC17A7, BMI1, ST3GAL4, GLUL, STRIP1, CD274, GAD1, CLEC11A, NLK, FGF9, MFGE8, ETV1, ME3, ITPRID1, CDK5, HES5, NRN1, AXL, BST2, TWIST1,
TSACC, VAMP1, SMPDL3B, PRR11, ATP12A, NIM1K, ESRRB, NR1D1, UGT1A9, CACNA2D3, TESC, EPHX2, NQO1, IL17RD, GGT3P, TRIL, PPP1R3C, RPEL1, SCARA3, PLEKHA2, LPCAT4, IZUMO1R, G6PC1, SLC7A4, CC2D1A,
CHRM3, NSDHL, BARX1, BMP1, TUBA8, HS3ST3B1, IFI27L2, FAF1, FERMT2, ATP1B2, ARC, ACSF2, CELSR2, PCSK2, FLOT1, SMPDL3A, TACC1, KCNK13, MMEL1, PRSS23, SEC14L2, PRSS3, SAMD14, GBP4, WNT7B,
CDKN2A, INF2, HSD11B1, IFITM1, LYPLA1, NTSR2, SEC14L1, CRHBP, MTHFD1L, MID1IP1, ARFIP2, MAPK12, PCSK9, LGI4, SEC61A2, CABLES1, RHPN1, CDK16, CAMK2A, LIN7B, KRTAP1-5, MAP1B, TAFA1, XPA, RPE,
DKKL1, LYZL4, NRGN, EPHA5, HPGD, PRDX6, SARS1, TUBB2A, GNG4, NAT8, ZFYVE21, HMCES, ALDH1L1, HJV, IFI27L1, LIX1, KIF1A, CYP4F2, FST, FBXW7, CHI3L1, GJA1, CLCC1, LYNX1, KRI1,
MMP17, CDC42EP4, PDS5B, RAB9B, TMEM47, FHL2, CBS, TST, GALE, CA11, PVALB, SEMA4A, REM2, CBX8, ITCH, PCSK6, BMPR1B, WRNIP1, TMEM229A, OTOP2, TMC7, FYN, NLN, DTX3L, KRTAP1-3,
VPS51, FHL1, LZTS3, CMTM5, ZZZ3, ARAP2, THEM6, DRC3, CATSPERZ, HOXB13, NUPR1, DGKZ, MLST8, DDAH1, LYPD6, PER1, PRSS22, ARMC9, FAM181B, DNAI1, GRAMD2B, GRIN2C, RGCC, VSTM2A, RGMB,
AMHR2, TMEM132C, CAP1, FAM184B, FANCD2, CD6, TNNC1, WFDC3, UCP3, FSHR, DRD4, KCNIP2, RNF14, ATP1A2, ALOX12B, MOK, ERFE, CD59, SLFN12L, MIX23, RIT2, ITPKA, EMD, ACIN1, UGT1A10,
AVPI1, TLCD1, NAE1, PLEKHO2, DYNC1I1, KCNC1, CRYBA2, ABCB9, RGS16, LUZP2, SCRN1, PBX2, ZMYND8, COMMD3-BMI1, UGT1A6, KRTAP1-4, RETSAT, DBP, ARHGEF19, PACSIN3, IGFBP4, CA10, BDH2, OR51T1, TNFAIP8,
ECI1, CACNA1H, EN2, ZMPSTE24, GGTLC3, SELENBP1, RGS11, SMOC1, MARCKS, OTOF, EXT1, PRDM2, GPT, FADS2, SLC24A4, SPAG5, KCNK4, CDYL, CRYBB3, HIRA, BAX, PDLIM1, NEU3, HOXC6, PDGFB,
STAT1, TPRG1L, DHCR7, ZNF644, USP18, STAC2, CWH43, CHRNA5, USP11, MYO1B, MYL4, RTN4R, FGFR3, TSPAN11, ACAA2, GRIK5, IGF2BP3, RBFOX2, RHOJ, DDX17, NFYA, CREBBP, MAN1C1, PDE7B, WFS1,
ACOT1, TTC9B, ASRGL1, CD200, GPR37L1, KRTAP1-1, BBLN, FADS1, RAMP1, SFRP1, PPIL1, DAB1, ADAM23, SLC1A2, CPNE6, ERF, ACAA1, RPH3A, HRH3, SFTPC, FKBP14, SGK3, SYT12, SLC6A15, VAX2,
DNAJC12, BAALC, F2R, HEY1, RSPO3, DDX46, PELI3, AGMAT, GBP7, CYP4F11, SLCO1C1, POLR1A, IL18, CARTPT, ADORA1, ARMC8, LEMD1, SLC9A9, PMM2, STARD7, PYGB, CEMIP2, RASL10A, STARD8, MYH2,
DLGAP2, SOCS3, CDKN2B, ING2, MTF1, IFI27, EFHD1, ADCY3, ASL, DMRT3, MECP2, NRN1L, PAQR7, LGALS3, TTC3, TPM3, DMKN, ATP2A2, EVA1A, RASSF2, GGT1, PTPRVP, TMEM132D, MVD, MMD2,
ENTPD2, H2BC11, HSP90AB3P, TAL1, AKT2, NAT8B, KCNH3, TSPAN17, STK32C, FAM78A, USP2, MT3, IRF9, LRIG1, SCRT1, HOXD8, PSD2, CTXN1, GUCY1A1, ARX, SNAI3, ALDOC, PPP1R1B, TLCD4, ZHX2,
CCDC3, CLCN1, SLC27A1, N4BP3, INPP1, TMEM97, DDIT4L, SEPTIN3, HOXB5, MINDY1, GABRD, GSTM5, PLK5, PBX1, SSBP3, METRN, MTSS2, NXF2, HDAC1, MSX1, ZFX, SLC39A10, SLC1A3, TMED10, LYNX1-SLURP2,
EPOR, GP1BB, KCTD1, TRPM2, TOP2A, IFIT3, CYP4F3, EBNA1BP2, KCNK3, ATP6AP2, TBC1D8, LRP4, FAM53B, GPRASP2, NDP, YJEFN3, ABHD3, GSTM1, ATP13A4, ATP2A1, IRX3, SLC23A3, F3, SWAP70, N4BP2L1,
SST, BACE2, EEPD1, UBE2E3, PGAM2, TUBB2B, SUSD2, CPNE5, STK17B, IL33, SAMD9L, DCT, PPM1G, SLC38A3, PRMT8, SYTL1, FOXF1, MSLNL, PHYHIP, UGT1A7, NECAB3, FAM107A, TMEM176B
